Organism: Homo sapiens
Source: Harmonizome dataset Tahoe Therapeutics Tahoe 100M Perturbation Atlas
Set type: drug perturbation
Association: gene-drug perturbation associations by differential expression of gene following drug perturbation
Measurement: gene expression by RNA-seq

Increased expression (100):
VIM STC1 HSP90B1 FAM13A INHBA PLOD2 B2M PTMA HSPA5 GBE1 GOLGA4 TMSB10 NDRG1 P4HA1 TRIO FTL RPS6 NPM1 MT2A HSP90AB1 EIF1 SPAG9 GAPDH CXCL8 WSB1
ERO1A KCNMA1 RPS12 ELL2 NAP1L1 PGK1 LDHA RPS8 NAMPT CANX RPL37A BNIP3L UACA FMNL2 ADM RBPJ ENO1 ALCAM TPT1 RPLP1 ERRFI1 RPL12 NUP58 SLC2A3 UBA6
MXI1 ZNF292 IER3 ARID4B HILPDA KTN1 ATP13A3 RNF145 LIMS1 SET RPL31 OGA RPS3 SRGN HSP90AA1 CALU RPS19 TTC3 UBR5 KDM3A MMP12 HNRNPU MAP4K5 RPL11 RPS17
RPL35A SQSTM1 PNISR NPEPPS DST ANXA2 RPL23 ARRDC3 NUCKS1 KPNB1 RPS27A BZW1 RAI1 YWHAZ HLA-A INSIG1 RAB8B PDIA6 RPL5 PDIA3 ESYT2 TNPO1 ETS1 SERPINE2 S100A6

Decreased expression (100):
FN1, COL6A3, COL6A1, EXT1, ADAMTS6, MYO10, HMGA2, PDE3A, VCL, NALF1, ADAMTS12, PITPNC1, PHLDA1, NAV1, SLIT2, EGFR, COL5A3, SASH1, ZSWIM6, PALM2AKAP2, STARD13, OSMR, COL4A2, CALD1, HERC4,
TIMP2, ADGRB3, LOC112694756, FRMD4A, MAP4K4, RFX8, VEGFA, PRKG1, FNDC3A, CLMP, ACTN1, PDGFRB, PDLIM5, SGIP1, RAI14, ANKRD28, MAP1B, EGR1, RSU1, ARHGAP24, GLIS3, KIAA1549L, SLC4A7, PALLD, SPRY4,
LTBP1, EMP1, PAPPA, NR3C1, SPRED2, COL5A1, WNT2B, SEPTIN11, ARHGAP31, ITGA11, CDH13, PRRX1, STXBP5, ARHGAP22, FLNA, VMP1, NABP1, CYTH3, MICAL2, OXR1, CCDC102B, ATP1B3, FOXP1, COL6A2, SIPA1L3,
SIK2, IQCJ-SCHIP1, RASA3, SH3PXD2A, SPRED1, SIPA1L1, SMAD3, NECTIN3, NOTCH2, SEMA5A, CDPF1, ABL2, EEF2, LYST, DNER, EPAS1, PLOD1, SMURF2, ACLY, MMP14, MYADM, PTPRK, KPNA4, CD44, RABGEF1

Set: Fostamatinib (disodium hexahydrate)_hTERT-HPNE
Fostamatinib (disodium hexahydrate) perturbation in hTERT-HPNE cell line (Tahoe Therapeutics)
